# CPC014 HA1E 6H-BRD-K39944607-10.0

Organism: Homo sapiens
Source: Enrichr library LINCS L1000 Chem Pert
Set type: genes differentially expressed after treatment with a drug or compound
Resource: https://clue.io/

Up-regulated or higher (139):
- APOA1 (apolipoprotein A1)
- GJB3 (gap junction protein beta 3)
- CASP2 (caspase 2)
- PRAMEF11 (PRAME family member 11)
- EXT1 (exostosin glycosyltransferase 1)
- WASHC4 (WASH complex subunit 4)
- KHSRP (KH-type splicing regulatory protein)
- FPGS (folylpolyglutamate synthase)
- MACF1 (microtubule actin crosslinking factor 1)
- NR3C1 (nuclear receptor subfamily 3 group C member 1)
- TBC1D1 (TBC1 domain family member 1)
- BET1 (Bet1 golgi vesicular membrane trafficking protein)
- HNRNPA3 (heterogeneous nuclear ribonucleoprotein A3)
- PRAMEF12 (PRAME family member 12)
- AP1S1 (adaptor related protein complex 1 subunit sigma 1)
- PPIA (peptidylprolyl isomerase A)
- ARFGAP1 (ARF GTPase activating protein 1)
- KNOP1 (lysine rich nucleolar protein 1)
- XK (X-linked Kx blood group antigen, Kell and VPS13A binding protein)
- FEV (FEV transcription factor, ETS family member)
- CSTF1 (cleavage stimulation factor subunit 1)
- WSB2 (WD repeat and SOCS box containing 2)
- FASTKD5 (FASTK mitochondrial RNA regulator 5)
- CD68 (CD68 molecule)
- RREB1 (ras responsive element binding protein 1)
- AQP5 (aquaporin 5)
- LUM (lumican)
- IDH3G (isocitrate dehydrogenase (NAD(+)) 3 non-catalytic subunit gamma)
- JAG1 (jagged canonical Notch ligand 1)
- HBB (hemoglobin subunit beta)
- IGFALS (insulin like growth factor binding protein acid labile subunit)
- ADRA1A (adrenoceptor alpha 1A)
- IQGAP1 (IQ motif containing GTPase activating protein 1)
- KLK13 (kallikrein related peptidase 13)
- TMEM161A (transmembrane protein 161A)
- HUNK (hormonally up-regulated Neu-associated kinase)
- GUSB (glucuronidase beta)
- ZBTB24 (zinc finger and BTB domain containing 24)
- ELK3 (ETS transcription factor ELK3)
- LGI2 (leucine rich repeat LGI family member 2)
- JUN (Jun proto-oncogene, AP-1 transcription factor subunit)
- CIB2 (calcium and integrin binding family member 2)
- ST8SIA3 (ST8 alpha-N-acetyl-neuraminide alpha-2,8-sialyltransferase 3)
- ABCC6 (ATP binding cassette subfamily C member 6)
- EIF1AX (eukaryotic translation initiation factor 1A X-linked)
- DKFZP434A062 (uncharacterized LOC26102)
- PROM1 (prominin 1)
- MAPKBP1 (mitogen-activated protein kinase binding protein 1)
- DVL1 (dishevelled segment polarity protein 1)
- TEAD3 (TEA domain transcription factor 3)
- CFAP298 (cilia and flagella associated protein 298)
- PVR (PVR cell adhesion molecule)
- CSTA (cystatin A)
- LMAN1 (lectin, mannose binding 1)
- KCNA10 (potassium voltage-gated channel subfamily A member 10)
- PVALB (parvalbumin)
- LDLRAP1 (low density lipoprotein receptor adaptor protein 1)
- NRG1 (neuregulin 1)
- REEP4 (receptor accessory protein 4)
- KCNQ2 (potassium voltage-gated channel subfamily Q member 2)
- COPZ1 (coat protein complex I subunit zeta 1)
- CTDSP1 (CTD small phosphatase 1)
- AAK1 (AP2 associated kinase 1)
- ADCY9 (adenylate cyclase 9)
- NR3C2 (nuclear receptor subfamily 3 group C member 2)
- GPRASP3 (G protein-coupled receptor associated sorting protein family member 3)
- ITGA2B (integrin subunit alpha 2b)
- CFP (complement factor properdin)
- AGER (advanced glycosylation end-product specific receptor)
- KCNA2 (potassium voltage-gated channel subfamily A member 2)
- LAMB4 (laminin subunit beta 4)
- MRPL24 (mitochondrial ribosomal protein L24)
- EPAS1 (endothelial PAS domain protein 1)
- ZWILCH (zwilch kinetochore protein)
- HNRNPL (heterogeneous nuclear ribonucleoprotein L)
- CTBP2 (C-terminal binding protein 2)
- LGR4 (leucine rich repeat containing G protein-coupled receptor 4)
- ALMS1 (ALMS1 centrosome and basal body associated protein)
- DTX2 (deltex E3 ubiquitin ligase 2)
- PHC1 (polyhomeotic homolog 1)
- ADAM17 (ADAM metallopeptidase domain 17)
- EFCAB11 (EF-hand calcium binding domain 11)
- GHR (growth hormone receptor)
- LILRB3 (leukocyte immunoglobulin like receptor B3)
- IGF2R (insulin like growth factor 2 receptor)
- KCNQ1 (potassium voltage-gated channel subfamily Q member 1)
- NPEPL1 (aminopeptidase like 1)
- IPO7 (importin 7)
- RPA1 (replication protein A1)
- ALG12 (ALG12 alpha-1,6-mannosyltransferase)
- KRT4 (keratin 4)
- CST6 (cystatin E/M)
- ERAL1 (Era like 12S mitochondrial rRNA chaperone 1)
- GATD3 (glutamine amidotransferase class 1 domain containing 3)
- ATF7IP2 (activating transcription factor 7 interacting protein 2)
- ITGB3 (integrin subunit beta 3)
- MFNG (MFNG O-fucosylpeptide 3-beta-N-acetylglucosaminyltransferase)
- BBOX1 (gamma-butyrobetaine hydroxylase 1)
- LINC01565 (long independently transcribed non-coding RNA 1565)
- BBIP1 (BBSome interacting protein 1)
- DCAF11 (DDB1 and CUL4 associated factor 11)
- ITCH (itchy E3 ubiquitin protein ligase)
- IER3IP1 (immediate early response 3 interacting protein 1)
- WNT7A (Wnt family member 7A)
- CMTM6 (CKLF like MARVEL transmembrane domain containing 6)
- NRP1 (neuropilin 1)
- FAM131A (family with sequence similarity 131 member A)
- NOX1 (NADPH oxidase 1)
- DOCK6 (dedicator of cytokinesis 6)
- GAR1 (GAR1 ribonucleoprotein)
- RGS9 (regulator of G protein signaling 9)
- BCKDHB (branched chain keto acid dehydrogenase E1 subunit beta)
- WASHC3 (WASH complex subunit 3)
- PKLR (pyruvate kinase L/R)
- PRR16 (proline rich 16)
- AFF1 (ALF transcription elongation factor 1)
- PPFIBP2 (PPFIB scaffold protein 2)
- LAMA1 (laminin subunit alpha 1)
- TEFM (transcription elongation factor, mitochondrial)
- HNRNPH2 (heterogeneous nuclear ribonucleoprotein H2)
- CTDP1 (CTD phosphatase 1)
- ATP8A2 (ATPase phospholipid transporting 8A2)
- PTPRC (protein tyrosine phosphatase receptor type C)
- KIDINS220 (kinase D interacting substrate 220)
- XPO6 (exportin 6)
- IL16 (interleukin 16)
- PRPF18 (pre-mRNA processing factor 18)
- NOS2 (nitric oxide synthase 2)
- ACAA2 (acetyl-CoA acyltransferase 2)
- C6orf62 (chromosome 6 open reading frame 62)
- KRT84 (keratin 84)
- BMAL1 (basic helix-loop-helix ARNT like 1)
- ATN1 (atrophin 1)
- EIF2B3 (eukaryotic translation initiation factor 2B subunit gamma)
- CEND1 (cell cycle exit and neuronal differentiation 1)
- AKAP9 (A-kinase anchoring protein 9)
- PRDM5 (PR/SET domain 5)
- PTPN22 (protein tyrosine phosphatase non-receptor type 22)
- CCDC7 (coiled-coil domain containing 7)

Down-regulated or lower (146):
DDX10, KLHL21, PSIP1, FANCI, PPIA, FDFT1, MPC2, IL4R, DNAAF2, RAC2, CYP3A43, ILK, MELK, CHI3L1, FBXL12, ATP2C1, GPR135, HOXA2, ARHGEF3, TBXA2R, EGFR, PSMD2, TCERG1, NIT1, CHIC2,
KIF14, ARID3B, CCR9, HDGFL3, AXIN1, COPS8, CAMK1G, CD59, CCDC40, LIPA, HSPH1, H4C4, SRPK3, HLF, DNM1, HSD17B11, CARMIL1, PODXL, EIF4E2, EED, SQLE, CLEC16A, HMGN4, LGI1, SLC29A1,
NENF, DMAC2L, CRBN, RECK, AKR1A1, PRCP, MAMLD1, PLSCR3, RNASEH2A, GBX2, NUS1P3, ARHGAP28, GTF3C5, MYO15B, DENND1C, ATXN7L1, COL9A2, TRIM13, CUL4B, CD28, SH3BP5, BID, CEP164, DCP1A, CEP85,
GET1, POLR2J, ARSD, ADAM11, SORBS3, GADD45A, CTRL, DMTF1, BORA, BMP15, PPP1R17, MAPKAPK2, CACNB3, CHM, DDX3X, CCDC33, DHTKD1, ANKRD10, CSTF1, GAPVD1, CYSLTR2, CELF2, DLAT, CORO1A, AICDA,
SLC38A6, SQOR, SRC, TP53BP1, ADAM23, CCHCR1, DUSP3, OPLAH, PSMD9, MPC1, C11orf71, ADH5, MAP2K2, DDX19A, BCR, COPS7B, SRGN, CYP7B1, CDC25B, DOK4, HAND2, ACO1, STAT3, CSTF2T, FFAR2,
RBM12B, ZNF586, TWF2, KXD1, LYRM1, LRPAP1, CALM1, C1orf35, KIF5C, PPP6R1, GOSR2, AQP1, SOD2, SFN, CCDC25, APBA1, NOSIP, CENPF, TRAK2, JMJD6, EML3
